CRCGN009_HEPG2_24H:H19
Homo sapiens, Harmonizome dataset Carcinogenome Chemical Perturbation Carcinogenicity Signatures

tegafur 20.82 um perturbation at 24 h in HEPG2 (Carcinogenome)

Set type: small molecule perturbation
Association: gene-small molecule perturbation associations by differential expression of gene following small molecule perturbation
Measurement: gene expression by L1000 assay

Increased expression (25):
NOTCH1 STIMATE CXCL2 PPARG UBQLN2 PNKP HERC6 INPP4B HLA-DMA DIPK1A NUDT9 RRAGA MAP7 GATA3 TRAM2 CEMIP2 GATA2 VGLL4 GPATCH8 HOXB13 CHEK2 TRPC4AP ARID4B ZW10 TPD52L2

Decreased expression (13):
- SLC7A5 (solute carrier family 7 member 5)
- IARS2 (isoleucyl-tRNA synthetase 2, mitochondrial)
- ITFG1 (integrin alpha FG-GAP repeat containing 1)
- CDC20 (cell division cycle 20)
- VAT1 (vesicle amine transport 1)
- MRPS2 (mitochondrial ribosomal protein S2)
- DUSP6 (dual specificity phosphatase 6)
- TNFRSF21 (TNF receptor superfamily member 21)
- CCNB2 (cyclin B2)
- DNTTIP2 (deoxynucleotidyltransferase terminal interacting protein 2)
- NRIP1 (nuclear receptor interacting protein 1)
- CTNND1 (catenin delta 1)
- HYOU1 (hypoxia up-regulated 1)
